Organism: Homo sapiens
Source: Harmonizome dataset LINCS L1000 CMAP Signatures of Differentially Expressed Genes for Small Molecules
Set type: small molecule perturbation
Association: gene-small molecule associations by differential expression of gene following small molecule perturbation
Measurement: gene expression by L1000 assay

Increased expression (169):
1060P11.3, ADM, AHNAK2, ARL4C, ARMCX1, ARNT2, ASNS, ASS1, ATF3, ATP2A3, ATP6V1C1, ATP6V1E1, BAG3, BCL3, BEX4, BMP4, C14orf132, C1orf56, CA2, CAMSAP2, CAPG, CDC42BPA, CHAC1, CHI3L1, CPE,
CRABP1, CRABP2, CRYAB, CTNND1, CXCL10, DDC, DDIT3, DENND1B, DIPK1A, DNAJB1, DNAJB2, DNMT3A, DOK5, DPP4, DUSP11, DYRK3, EFS, ELF4, EPAS1, EPHX1, FBXL12, FGFR2, FOLR1, FRY, FTH1,
FUT1, FZD5, GADD45A, GCH1, GEM, GGT1, GMPR, GNPDA1, GPNMB, GPRASP1, GRB7, GTPBP2, GUCY1A1, H2BC5, H2BC8, HBP1, HDAC9, HMGCS1, HMOX1, HOMER3, HOXD1, HSPA6, HSPA8, HSPB8, HSPH1,
IER5, IFRD1, IL10RA, INSIG1, IRF9, ISG20, JUN, KCNJ2, KLHDC10, KLHL24, LAMP2, LAMP3, LARP6, LDB3, LDLR, LGALS3, LOC100505650, LRP12, LY96, MAST4, MEIS2, MEST, MICAL2, MME, MMP7,
MOSPD1, MSMO1, MT1M, NAA16, NCOA3, NEU1, NLRP2, NMRK1, NUPR1, NVL, OPTN, P2RX4, PAPSS2, PCK2, PDZK1IP1, PEA15, PEG3, PI4K2A, PIK3CA, PLA2G4A, PLEKHM1, PPP1R15A, PPP2R3A, PRUNE2, PTGER4,
PTN, RAB29, RAB32, RASGRP3, RBM8A, RELB, RGCC, RNASE1, RNMT, RRAGC, RSAD2, RTN2, RUBCNL, SCG5, SDCBP, SLC7A7, SMIM7, SNAI2, SOCS2, SQLE, SQSTM1, SST, STX3, SUPV3L1, SWAP70,
TDP2, TESK1, TMEM158, TNNT1, TPP1, TRDV3, TRIB3, TSC22D3, UBE2G1, UPP1, VEGFA, WT1, YPEL5, ZFP36, ZFP36L1, ZFYVE26, ZMYM2, ZNF292, ZNF423

Decreased expression (232):
ABCE1, ABHD2, ACAT1, ACP6, ADI1, AKAP12, AKAP7, AKR1C3, ALCAM, ALDH18A1, ALDH1A1, ALDH1A3, ANP32E, ANXA3, ANXA6, APMAP, ARHGDIB, ARL3, ASPH, ATP1B3, ATP6V0E2, AURKA, AXL, B3GNT1, BCHE,
BCLAF1, BIRC5, C3, CALD1, CAV1, CAV2, CCN2, CCNA2, CCND1, CCNF, CD24, CD302, CD59, CD74, CDC123, CDH19, CDH2, CDK1, CEMIP2, CENPA, CENPE, CENPF, CEP55, CFI, CHPT1,
CHSY1, CMTM6, COASY, COL4A1, COL4A2, COL9A3, COQ2, COX11, CRYBG1, CSGALNACT1, CST7, CTNNAL1, CTSC, CXCL1, CXCL8, CYTL1, DAG1, DCPS, DCXR, DDX46, DIMT1, DLGAP5, DUSP6, ECI2, ELAVL1,
EPB41L2, ERBB3, ETV1, F2R, FABP5, FAM120A, FBN1, FERMT1, FLNB, FPGS, FSTL1, FTSJ1, G0S2, GLRX5, GLT8D1, GPI, GPX1, GRIA2, GSTM3, HLA-DMA, HLA-DPA1, HLA-DPB1, HLA-DRA, HLA-DRB1, HLTF,
HOXB7, HOXC6, ICMT, IER3, IFITM2, IFITM3, IFRD2, IGFBP4, IGFBP5, IGFBP7, IL6ST, IMPDH2, INHBA, INPP4B, IPO4, IPO5, ITGA6, ITGB5, KANK2, KDELR2, KDM1A, KIF18B, KIF20A, KRT10, KRT18,
LAMB1, LAMC1, LGALS3BP, LIG1, MAGEA12, MAGEA3, MAGEA6, MBNL1, MGP, MIA, MKI67, MOK, MTHFD1, MYCBP, NAT1, NDUFAF3, NFIB, NME4, NPTX2, NPY, NR2F2, PAFAH1B3, PAICS, PBK, PCCB,
PDHA1, PDHB, PEBP1, PFAS, PGD, PGM1, PHLDA1, PIK3R1, PLAC8, PLAT, PLK1, PNKP, PPARG, PRDX3, PRDX4, PRMT1, PRPS1, PRSS23, PTMA, PYGL, RARRES1, RBM3, RBPMS, RCAN1, RER1,
RHOBTB3, RPN2, RPS11, RPS6KA1, RUVBL2, S100A2, S100B, SACS, SDC2, SEPHS1, SEPTIN11, SERBP1, SERP1, SERPINA3, SERPINE2, SFRP1, SHCBP1, SLC19A1, SLC26A2, SLC39A6, SLIRP, SMAD3, SORD, SORL1, SPARC,
SPCS1, SRM, SRPX, SRSF1, SRSF3, STMN1, STOM, TCN1, TGFBI, TGM2, THBS1, TIAM1, TIMP3, TM4SF1, TMEM47, TMX1, TMX4, TNC, TNS3, TOP2A, TOP2B, TPM1, TPX2, TSPAN13, TUBB,
TUBB4B, TUBG1, UAP1, VCAN, VRK1, WWTR1, ZCCHC24

Set: BRD-K85606544_HKI-272_A375_24.0_h_10.0_um
